Organism: Homo sapiens
Source: Enrichr library Disease Perturbations from GEO
Set type: genes differentially expressed in disease samples or models against controls
Resource: http://www.ncbi.nlm.nih.gov/geo/

Up-regulated or higher (236):
ACTB, ACTL6A, ACTR3, ADAR, ADPRS, AFG3L2, AIF1L, ANP32B, APP, ARF3, ARMCX6, ASH1L-AS1, ASS1, ATP5ME, ATP5MJ, ATP5MK, ATP5PF, AURKA, BHLHE41, BOLA3, BZW2, C11orf96, CBX3, CCDC14, CCDC6,
CD24, CD47, CDIPT, CDK2AP1, CDKN2A, CFAP157, CFL1, CHMP4C, CHSY1, CKS2, CLGN, COL12A1, COL1A1, COL1A2, COL3A1, COL4A1, COL4A2, COL6A3, COPS9, COX5A, COX5B, COX6B1, COX6C, COX7A2, CP,
CSRP2, CTHRC1, CUTA, CXXC5, CYCS, DAPL1, DEK, DROSHA, DSP, EGFL6, ELOC, EPCAM, ERH, ESRP1, EZH2, FAM171A1, FAU, FN1, FOXQ1, GAPDH, GAS5, GINS1, GMNN, GOLGA8H, GPRC5B,
GTF2IP1, H2BC12, H3P6, H4C3, HDGF, HIF1A, HLTF, HMGB2, HSPD1, HSPE1, IRAK1, IRF2BPL, KLK7, KPNA2, KRTCAP2, LAPTM4B, LDHA, LINC00621, LOC100129361, LOC100507328, LOC728825, LRRC25, MAL, MAL2, MDH2,
MELK, MGST2, MIR21, MORC2, MRPL3, MRPL33, MRPL36, MRPL47, MRPS21, MT-ND3, MTCH1, MTHFD2, MUC1, MXRA5, MYH10, MYL6, NDRG1, NDUFA12, NDUFB1, NDUFB5, NDUFB8, NDUFB9, NDUFS5, NDUFS6, NOP58,
NPIPB5, NPM1, NRBP2, NTS, NUSAP1, ORC6, PABPC3, PCLAF, PFN2, PHF6, PKD1P1, PLOD2, POLR2H, PPIA, PPL, PRDX6, PSAT1, PSMD14, PSMD2, PSME2, PTMA, PTTG1, PTX3, PXDN, RAB13,
RAB30-DT, RAB5IF, RACGAP1, RAD51AP1, RBBP7, RBCK1, RFC4, RHEB, RHEX, RNF183, ROMO1, RPL12, RPL22L1, RPL24, RPL27, RPL32, RPL35, RPL36, RPL37, RPL37A, RPL39, RPL41, RPL8, RPLP1, RPN2,
RPS13, RPS15, RPS17, RPS18, RPS19, RPS20, RPS21, RPS27, RPS29, RPS7, RPS8, RPSA, RRM2, S100A2, SAC3D1, SCNN1A, SCRIB, SEMA3F, SFN, SHMT2, SLC2A1, SLC38A2, SLIRP, SLPI, SMC4,
SNHG1, SNHG19, SNHG6, SNRPD3, SNRPG, SOX17, SPIN4, SPON1, SST, ST6GALNAC1, SUMO2, THBS2, THSD4, TIMM8B, TMA7, TMEM100, TMEM14B, TMEM14C, TMSB10, TOMM5, TOMM6, TOPBP1, TSTD1, UBE2L6, UBL5,
UCP2, UQCRH, UQCRQ, VDAC3, VEGFA, WDR3, YBX1, YWHAG, YWHAQ, ZIC1, ZWINT

Down-regulated or lower (364):
ABCA8, ACADM, ACTR10, ADH1B, ADH5, ALCAM, ALDH1A2, ALDH1A3, ALDH2, ALDH9A1, AMIGO2, ANAPC16, ANKMY2, ANXA1, ANXA2, ANXA3, ANXA4, ANXA5, ANXA8, AOX1, AP3S1, AQP9, ARHGAP18, ARHGEF3, ARL4A,
ARL6IP5, ARLN, ARMC3, ARMCX1, ARRDC4, ARX, ASAH1, ATP5F1A, ATP6V1D, ATRAID, B2M, BCHE, BDH2, BEX1, BEX3, BEX5, BMI1, BNC1, BORCS7, BTBD1, BTF3, BTN3A2, C3, C6, CALB2,
CAPN2, CAPSL, CAV1, CAV2, CCNG1, CCNI, CD63, CDC16, CDCA7L, CETN2, CFH, CFHR1, CFI, CHRDL1, CIMAP3, CIRBP, CLDN1, CLDN15, CLIP4, CNIH1, CNTN3, COMMD6, COX7C, COXFA4, COXFA4L3,
CPE, CRIM1, CRISP2, CRISP3, CRNDE, CRYZ, CSDE1, CTNNAL1, CTSH, CTSL, CYBRD1, CYSTM1, DAZAP2, DCAF6, DCN, DDX1, DOCK11, DPYD, DPYSL2, DYNLRB2, DYNLT1, ECRG4, EEF1A1, EEF1A1P9, EEF1B2,
EEF1G, EEF2, EFEMP1, EIF1, EIF1B, EIF3D, EIF3E, EIF3F, EIF3H, EIF3L, EIF3M, EMB, EPCIP, ERP27, EVA1C, EZR, FAM110C, FAM81B, FAM8A1, FBXL3, FBXL5, FCGR3B, FEZ2, FGF13, FHL1,
FKBP11, FLRT2, FLRT3, FTH1, FTH1P5, FYB2, GABARAP, GABARAPL2, GADL1, GAS1, GCA, GCOM1, GFPT2, GJA1, GLUL, GPBP1, GPNMB, GPRASP2, GSDME, GSTO1, H3-3B, HBA1, HBB, HCAR3, HDHD2,
HEBP1, HLA-DRB1, HMGN1, HMGN2, HNRNPA1, HOXC6, HOXD4, HOXD8, HSBP1, HSD17B11, HSPA1A, HSPA8, HTRA1, HUWE1, ID2B, ID4, IFI16, IFIT2, IFITM2, IRX3, ISCU, ISOC1, ITGAV, ITLN1, ITM2B,
JTB, KCNT2, KLF10, KLHDC8A, KRT18, KTN1, LAPTM4A, LDHB, LGALS2, LGALS3, LGALS8, LHX2, LINC02381, LOC286191, LRP11, LTA4H, LXN, LYSMD2, LYSMD3, MALAT1, MBNL3, MDH1, MEIS2, MFSD1, MGARP,
MGC24103, MICU2, MMADHC, MMP12, MNDA, MORF4L1, MRFAP1, MT-CO1, MT-CO2, MT-CO3, MT-ND2, MT-ND4, NACA, NAP1L1, NAP1L3, NCOA4, NDN, NEK7, NELL2, NPC2, NPTN, NSA2, OAT, OGN, OVGP1,
PAM, PCDH17, PDGFC, PDGFD, PDLIM1, PEG3, PITPNC1, PLIN2, PLPP1, PLS3, PLSCR4, PNMA8A, PNRC2, PODXL, PPM1K, PPP1CC, PRKAR1A, PRKAR2B, PRNP, PROCR, PROS1, PRXL2A, PTGER4, PTGES3, PTGIS,
PTPRO, PWWP3B, RAB31, RAC1, RAP1B, RARRES1, RASA1, RBPJ, RDH14, REEP1, REEP5, RGL1, RGPD6, RGS2, RGS4, RNF11, RNF13, RPL13, RPL17, RPL19, RPL21, RPL22, RPL23A, RPL3, RPL34,
RPL36AL, RPL4, RPL5, RPL6, RPL7, RPL7A, RPL9, RPLP0, RPLP0P6, RPS12, RPS23, RPS25, RPS27A, RPS27L, RPS3, RPS3A, RPS4X, RPS6, RSL24D1, RSPH1, RSPO1, RSRP1, RTN1, RTN4, RTRAF,
S100A10, S100A8, S100P, SARAF, SAT1, SBSPON, SCARB2, SCG5, SCP2, SDCBP, SELENOP, SEMA3C, SERINC1, SERTM1, SFRP1, SGCG, SGK1, SH3BP5, SKP1, SLC25A3, SLC40A1, SLK, SNX3, SPOCK1, SQOR,
SRP14, SRSF6, ST13, STK24, STK26, SYPL1, TAF7, TAX1BP1, TCEAL2, TCEAL3, TCEAL4, TCEAL9, TERF2IP, TFPI2, TM2D2, TMBIM4, TMEM123, TMEM230, TMEM59, TMOD1, TMT1A, TNFSF13B, TOMM7, TPD52L1, TPT1,
TSPAN13, TSPYL1, TUBA1A, TUSC1, TXNIP, UBB, UBC, UBL3, UFC1, UFSP2, UGP2, VIM, XIST, ZFPM2

Set: ovarian cancer DOID-2394 human GSE14407 sample 611
Study: GSE14407
